CRCGN008_HEPG2_24H:I05
Homo sapiens, Harmonizome dataset Carcinogenome Chemical Perturbation Carcinogenicity Signatures

methotrexate 1.29 um perturbation at 24 h in HEPG2 (Carcinogenome)

Set type: small molecule perturbation
Association: gene-small molecule perturbation associations by differential expression of gene following small molecule perturbation
Measurement: gene expression by L1000 assay

Increased expression (163):
CDPF1, CHMP6, CNPY3, INPP1, IER3, TUBB6, NPDC1, TIMP2, NMU, GLRX, UBQLN2, LCN2, IGFBP3, S100A4, KIFBP, ACOT9, ABCC5, MVP, BACE2, LSR, DUSP6, VGLL4, RFNG, HERC6, LGALS8,
CCP110, ZFP36, INTS3, SQOR, DDB2, CHN1, NPC1, VAT1, TRIB1, ITFG1, EVL, RALB, SLC35F2, SPAG7, PRKCH, MICALL1, P4HA2, MACF1, LAP3, MED15, ATP6V1E1, JOSD1, CLPX, CD2AP, CDC45,
MX1, NANOS3, SOX4, TERF2IP, YTHDF1, LOC124907782, FBXO7, FOS, TWF2, BRD9, FAT1, JAM3, ATP11B, EGR1, IL4R, STX18, PTPN3, LOC122526780, PMAIP1, BIRC2, ANXA4, IFI44, CASC3, NNT, GOLT1B,
SQSTM1, ERCC5, KHDC4, EDN1, UBR2, TMEM140, ZDHHC7, IFI6, GTPBP2, LGALS9C, SFXN3, CD58, DCK, RSAD2, DCUN1D4, SLC75A1, ZNF589, JADE2, SGCB, CAMK2N1, DSG2, MAFF, KIF2A, PI4KA, CTNNAL1,
MTCH1, TJP2, KRABD4, VPS37B, PXDC1, SAMD9, MBNL1, POLD4, S100A13, FXYD2, OFD1, PRPF38B, ELP3, VPS8, LARS1, YIPF3, MTR, MBNL2, DRAP1, CDC25B, PTPN1, RIOK3, ZNF195, DNAJB2, PSMB8,
BLVRA, HGS, SPATA20, ATF3, CYTH1, TNFRSF21, C2CD2, PLOD3, TASL, CMTR1, PPA1, GOLGA3, ABL1, PARP8, GTPBP8, CDK7, SYNGR3, IFI44L, GHITM, CHMP5, DKK1, ATP9A, LIMA1, VNN1, ISG15,
DYNC1I2, BYSL, KLF3, FAAP100, ITGB5, SLC38A2, RGPD2, MGRN1, HSP90AB1, ZFAND5, TOPBP1, PGGHG, RHBDF1

Decreased expression (268):
CDC20, NT5DC2, PLK1, PSRC1, TCTN1, ISOC1, ANKRD10, PKIG, ZW10, DDX3Y, ICAM3, CEBPA, CCNB2, CCNA2, CD320, CPSF4, HLA-DMA, CDKN1B, FABP5, RPS4Y1, CASP7, RXYLT1, PCNA, IARS2, DDIT4,
HSD17B11, NIT1, HMGCS1, RUVBL1, PCCB, MRPS2, ST6GALNAC2, B4GAT1, FASTKD5, PSMG1, RBM15B, CASP3, RPIA, POLE2, AURKB, DHX29, NR2F6, ALDH1A1, NCAPD2, HMGCR, TOP2A, LBR, CDK1, BIRC5, LAGE3,
TSPAN4, CDCA3, SCAND1, NENF, GTF2A2, KDM3A, RPP38, MYC, NLRP2B, MRPL12, ITGAE, NFKBIA, CCNB1, GABRA4, MAPK9, PECR, UBE3C, SLC5A6, SDF2L1, TEDC2, CDKN3, LSM6, UBE2C, ERCC6L, CCDC86,
ZFY, POU4F2, DIO3, SUV39H1, PPP1CC, PRUNE1, SOAT2, PIGN, PYCR1, PEX11A, HEBP1, MRPL17, HADH, SYCP1, CENPA, ABCB6, ELAVL1, ALG8, POLR2L, SCARB1, G3BP1, KDM5D, OXA1L, THAP11, DHCR7,
TMEM161A, PDIA6, MLEC, ALDH7A1, MYBL2, AKR7A2, NDUFAF3, COQ3, EIF1AY, AGPAT5, ARFIP2, COPS7A, PYCR3, GYG2, HSD17B10, MELK, TBC1D31, EZH2, MTARC1, DTYMK, MRPL3, NEK2, LIN7B, PSME2, HMGB2,
KDM4D, LRPAP1, IDH1, AAMP, REEP5, PDZD2, ACO1, RLF, STK16, SMCO4, CSTF3, DNAJC11, GAN, IP6K1, GCSH, FAM184A, LYRM1, RITA1, USP9Y, NR1H3, PKDREJ, GPT, DAG1, LOC102724594, OR7E24,
DHCR24, LDHAL6B, PDCD5, EMC9, ENOPH1, TCERG1, STON1-GTF2A1L, FGFR4, MSH6, GAMT, SPATA6, KCNK7, NCKIPSD, MANF, GAPDHS, CALB2, SCGB2A2, NUDT1, PARPBP, INCENP, BLMH, NRIP1, PAFAH1B3, NUDT6, RNASE4,
BTG4, PNPLA3, STUB1, SAP130, RNF139, FDFT1, POLD2, ATG3, ACAA1, GHRH, RPRD1A, MLANA, MYCBP, AQP4, CNOT7, CCNF, HSPA14, SOX30, PRR7, TPI1, SLC2A6, USP39, CDCA8, ELOVL2, NLGN4Y,
DBF4, PLEKHJ1, POP5, TYR, DDX4, ANKRD7, PEX5, GINS1, LILRA5, DARS2, SNIP1, HYOU1, GINS2, SCAP, EYA3, AKAP3, YIF1A, PTTG1, SDC3, NEU2, AMELX, PIMREG, ECH1, BRD2, KIFC1,
ABHD14A, CBR1, KIF15, TUBAL3, GPC5, SCD, AGL, UTY, ANKS1B, SERPINB7, WDR62, PREB, BAX, CDH20, INTS8, CXCL9, PGK2, FBXO5, LFNG, PDIA3, CTDP1, TMED9, ZPBP, REEP4, PAX3,
UBE2S, ADCY10, DIAPH3, GUCA1B, EBAG9, JAKMIP2, ATRAID, TMEM109, MMACHC, LHX1, DNAJC5, RNF32, PRCP, PAX7, DUS2, TLL1, SPAG6, KCTD11
